Gene set: CPC001 HA1E 24H-sdz 21009-10.0
Species: Homo sapiens
Database: Enrichr library LINCS L1000 Chem Pert
Set type: genes differentially expressed after treatment with a drug or compound
Resource: https://clue.io/

Up-regulated or higher (60):
- ABL1 (ABL proto-oncogene 1, non-receptor tyrosine kinase)
- AFF1 (ALF transcription elongation factor 1)
- AKR1C1 (aldo-keto reductase family 1 member C1)
- ANKRD12 (ankyrin repeat domain 12)
- ARHGAP28 (Rho GTPase activating protein 28)
- ATP6V1E1 (ATPase H+ transporting V1 subunit E1)
- ATRX (ATRX chromatin remodeler)
- ATXN2L (ataxin 2 like)
- BATF (basic leucine zipper ATF-like transcription factor)
- C6orf62 (chromosome 6 open reading frame 62)
- CA12 (carbonic anhydrase 12)
- CACYBP (calcyclin binding protein)
- CBFA2T2 (CBFA2/RUNX1 partner transcriptional co-repressor 2)
- CCKAR (cholecystokinin A receptor)
- CD4 (CD4 molecule)
- CD81 (CD81 molecule)
- CDC14B (cell division cycle 14B)
- CDK2 (cyclin dependent kinase 2)
- CFAP45 (cilia and flagella associated protein 45)
- CHRDL1 (chordin like 1)
- CLCN7 (Cl-/H+ antiporter 7)
- CLPX (caseinolytic mitochondrial matrix peptidase chaperone subunit X)
- CRK (CRK proto-oncogene, adaptor protein)
- DCAF11 (DDB1 and CUL4 associated factor 11)
- DGCR6L (DiGeorge syndrome critical region gene 6 like)
- DIPK2B (divergent protein kinase domain 2B)
- DLGAP4 (DLG associated protein 4)
- DNAJC9 (DnaJ heat shock protein family (Hsp40) member C9)
- DPM3 (dolichyl-phosphate mannosyltransferase subunit 3, regulatory)
- DR1 (down-regulator of transcription 1)
- DSG2 (desmoglein 2)
- DTL (denticleless E3 ubiquitin protein ligase adapter)
- EP300 (EP300 lysine acetyltransferase)
- EP400 (E1A binding protein p400)
- FBLN1 (fibulin 1)
- GHR (growth hormone receptor)
- GMNN (geminin DNA replication inhibitor)
- GNB5 (G protein subunit beta 5)
- GPR12 (G protein-coupled receptor 12)
- HLTF (helicase like transcription factor)
- HTR5A (5-hydroxytryptamine receptor 5A)
- MSH6 (mutS homolog 6)
- NAXD (NAD(P)HX dehydratase)
- NOTCH1 (notch receptor 1)
- PMAIP1 (phorbol-12-myristate-13-acetate-induced protein 1)
- POLR1HASP (POLR1H antisense, pseudogene)
- PTK2B (protein tyrosine kinase 2 beta)
- RPL39L (ribosomal protein L39 like)
- SMC1A (structural maintenance of chromosomes 1A)
- TMEM230 (transmembrane protein 230)
- ZNF839 (zinc finger protein 839)
- ZNF84 (zinc finger protein 84)
- ZNF93 (zinc finger protein 93)
- ZNHIT1 (zinc finger HIT-type containing 1)
- ZNRF4 (zinc and ring finger 4)
- ZP2 (zona pellucida glycoprotein 2)
- ZPBP (zona pellucida binding protein)
- ZRSR2 (zinc finger CCCH-type, RNA binding motif and serine/arginine rich 2)
- ZSCAN12 (zinc finger and SCAN domain containing 12)
- ZYX (zyxin)

Down-regulated or lower (13):
CARHSP1, CACNB2, ATP6V0C, KLK13, PRAMEF11, ZNF862, DSN1, CBLB, IPO7, REX1BD, ANGPT2, APOOL, LGI1
